Set: CRCGN016_MCF10A.TP53.M_24H:J16
Species: Homo sapiens
Database: Harmonizome dataset Carcinogenome Chemical Perturbation Carcinogenicity Signatures
Description: DMSO perturbation at 24 h in MCF10A.TP53.M (Carcinogenome)
Set type: small molecule perturbation
Association: gene-small molecule perturbation associations by differential expression of gene following small molecule perturbation
Measurement: gene expression by L1000 assay

Increased expression (12):
CASP2 CISD1 ACAA1 WFS1 MCUR1 ST6GALNAC2 KIF5C SQOR NUTF2 EIF4EBP1 MTA2 GSR

Decreased expression (11):
- BASP1 (brain abundant membrane attached signal protein 1)
- SGK1 (serum/glucocorticoid regulated kinase 1)
- OXA1L (OXA1L mitochondrial inner membrane insertase)
- TUBB6 (tubulin beta 6 class V)
- VDAC1 (voltage dependent anion channel 1)
- ATF5 (activating transcription factor 5)
- PPP2R5E (protein phosphatase 2 regulatory subunit B'epsilon)
- SNCA (synuclein alpha)
- SLC7A5 (solute carrier family 7 member 5)
- CIAPIN1 (cytokine induced apoptosis inhibitor 1)
- ATP6V1D (ATPase H+ transporting V1 subunit D)
